# CRCGN016_MCF10A.TP53.M_24H:O10

Organism: Homo sapiens
Source: Harmonizome dataset Carcinogenome Chemical Perturbation Carcinogenicity Signatures
Set type: small molecule perturbation
Association: gene-small molecule perturbation associations by differential expression of gene following small molecule perturbation
Measurement: gene expression by L1000 assay

estrone 102.15 um perturbation at 24 h in MCF10A.TP53.M (Carcinogenome)

Increased expression (1000):
CADM1, PPP1R13B, KLHL9, GFOD1, COMP, COL11A1, SLC37A4, BAMBI, EDEM1, STK10, KIT, AIRIM, TBXA2R, C5, GHR, RPL39L, SRC, NELL1, MYL9, ZNF586, CETN3, DCSTAMP, SLC25A13, PIBF1, PARM1,
CEP15, ITGA1, MMP2, TIPRL, BET1, GUCY1B1, KCNA5, AKT3, ENTREP2, FUBP3, SETD6, TDP2, SMIM41, RFPL2, ADAM9, SLC27A6, IFT74, RLN2, ARL15, CLCC1, PIGL, GAPDHS, RHAG, SMURF2, DDN,
MEF2C, TMED5, COL8A2, PAK1IP1, GPRASP1, MMP23B, RSAD2, DNMT3A, OBP2B, DFFB, MPC2, BRS3, GUCY1A1, FLCN, DDX4, HIGD1B, DENND2D, TULP2, TCEAL2, ACTL8, EFR3B, FRZB, LDOC1, ZBTB10, RAP1GAP,
ZNF135, PDZD7, TERT, MLLT3, SLC5A6, PLPPR4, IFIT1, NTF3, ZPBP, DKK3, ACP5, RNASE6, AMOT, ZNF124, AP3M2, MAGI2, ZNF514, RNF115, APOBR, LPA, CLDN16, G6PC1, DCAF4, NKAPD1, DHRS2,
RYR2, LIFR, SYNE1, ST3GAL1, SATB1, HSD17B6, ITIH4, IGSF6, ZMIZ1, ZNF257, GRK4, KCNAB1, RNF13, LSP1, TIMP2, FRAS1, RFPL3, ZNF280B, PMFBP1, HSD17B11, AKAP4, SLC6A16, DNAJB9, MMP9, MAP9,
MGAT4C, CARMIL1, CD38, GMPR, ZSCAN16, CA5B, GABRA4, HIF1A, CD300A, LRRC15, HCRT, GGTLC1, EPB41L5, UBQLN2, TEX13A, INSL3, CNNM1, TAF5L, PPM1B, COLEC10, KLHL3, CYLC2, GUCY1A2, CSGALNACT2, OMD,
ANKH, SCN3A, PGK2, DOCK3, MAMLD1, TMEM50A, SBDS, AKAP3, PAGE4, PDGFRL, ANKRD37, EVI2A, ZNF500, GUSB, PDLIM3, PLCL1, GPR19, FCGR2B, CYRIB, CCN5, PLCH1, BCAS2, ANKRD7, MSANTD2, ECM2,
BCO1, TRIM49D2, EFHD1, WRNIP1, SPTA1, CNNM4, SUPT3H, MAPK10, ACSM3, PLSCR2, GLOD4, CCL7, DDAH1, ZFR2, PTGIS, MFHAS1, SHCBP1L, TTC33, ERMAP, CCDC30, TNFAIP6, GYPE, RPE65, NANOS3, ZNF606,
THAP10, HBZ, RHCE, AEBP1, UNC13A, CDH10, SCN3B, PDYN, SIDT1, SYCP1, DFFA, CHN1, SMNDC1, PDHA2, PCLO, KIF3A, FGF22, CD200, TRIM10, DGKB, NHERF2, ANO2, CCT8L2, BICRAL, CAND2,
ICAM5, MYH1, GSG1, ZFPM2, SLC35A1, SAMSN1, APOF, BRDT, CYP7B1, PADI2, SNAP91, GYPB, LRRC17, RAB40A, KIF26B, H2AP, RPGRIP1, MYBL1, HTR6, CHIT1, P2RY6, MIMS2, TCP10L, SLC26A4, ITGA8,
GRIN2B, POLM, PRELP, FCF1, AKAP5, STON1-GTF2A1L, TMEM158, TCP11, NFKBIE, ZNF85, TVP23B, CRHBP, CRYGA, PRKCQ, KCNJ4, SPATA31A3, MYO3A, LYRM9, THBS2, MMAB, SP2, CNKSR2, KRT32, SPATA7, GJA5,
SPATA17, PKIA, OPN1MW3, PLEKHF1, GRIN2A, DNALI1, CCRL2, PPEF1, RGS9BP, HCN4, SLC12A5, HDAC9, BMP4, GATA6, IFT140, CDADC1, STON1, ARHGEF9, HERC6, ISOC1, TSBP1, OPN1SW, TXNL4B, FBXO41, PCDH17,
STARD8, KIF17, WIF1, FGFR4, APOL5, CEP72, BNC2, DBF4B, PCDH12, PAH, KIAA0408, B3GALT2, RHD, DRC11, CCL16, MINPP1, XIAP, CYP39A1, GALNT8, H2BC14, INSRR, USP20, KCNJ14, FOXF2, ASPN,
WNT2, YIPF4, EGF, AOAH, ARPP21, ZKSCAN7, HPCA, MRPL19, SLAMF7, NAP1L3, LY9, GATAD1, ZNF222, KIAA0319, PARP11, SNX10, CA4, PYY, KDM8, OR7C1, ZNF8, BTBD8, RTP4, RAPGEF5, DNAH17,
TTC27, OCM2, SLITRK2, POLI, MYOZ3, ERLIN2, PDE6B, THNSL1, PRR14L, CAMTA1, ACTR3B, NUP153, GK2, ROPN1B, CCR9, LGALS12, PTPRD, KRT83, SP4, SGSM2, HBE1, UNC5C, CFAP69, FGL1, HHEX,
MORC3, SLC5A2, GABRD, ZNF492, CYP17A1, UBQLN3, SLC28A2, MSR1, HUNK, GNAT2, ZNF154, SPIN2A, RAP1A, LRRC2, SLC17A2, PLIN2, PRDM5, TSKS, MS4A12, RNF5, MROH7, TMA16, RAD54B, ZNF329, TAB1,
ITIH1, TEX30, PKDREJ, ABL1, COL4A3, CRIM1, SLC4A8, PAX8, IL25, ZNF589, TSSK2, PLPPR1, GPRC5D, OR3A3, SPRY1, ZNF331, MYOM2, RIPK2, RNF17, FAM8A1, SGPP2, RDH14, LRP6, GSTCD, H2AJ,
TDRD12, PPFIA4, TMBIM4, DRD4, CEP164, MAGEH1, EBAG9, WDR41, SULF1, RUSC2, AFM, DAGLA, ZNF334, TNNT3, CELSR2, SLC9A2, CYP27A1, PDE1A, GFI1B, SLC15A3, GRM5, CACNB4, TM6SF1, LYRM1, CABYR,
PDE8B, CCDC177, CSDC2, OR10J1, LRRTM4, NEUROD2, IFI44, TPO, ZNF239, TBC1D30, DUSP28, AMT, HABP2, GPR6, SLC22A14, NR3C2, SCARF1, ATRNL1, GABRA1, MAD2L1, FANCF, RWDD3, DPP4, IFIT3, CD84,
SOX2, HTR2C, ZSCAN18, HOXA4, AMIGO2, GABBR2, PLGLB2, COLQ, APOA1, SALL2, UPK3A, CD160, ERBB4, CCNJL, HTR1B, ZP2, WASHC5, LY6H, ADAM30, TESMIN, STXBP3, KDM4D, AMBP, HGSNAT, FAM153A,
LNX1, JHY, LDHAL6B, CCDC102B, RHOBTB1, CBX7, HSD17B3, RGS7, SOX5, MFF, STEEP1, ARL4C, ZBTB44, GPR63, GAL3ST1, CRIPT, SOX9, ZFYVE26, SCN1A, TSPYL5, ZNF202, VWA7, LIN7B, ANAPC10, MRPS18C,
PSORS1C1, NR0B1, H2BC6, SEMA6B, FOS, CDH9, AOC1, BTN2A1, SLC38A4, CCDC121, IFNB1, CALY, DPYD, LYZL6, PRSS23, KIF1A, IFIT2, FRMPD4, AGK, DZIP3, FPR3, PLA2G2E, ZNF639, HEPH, TRHR,
H2BC21, GSDME, ITFG1, MED7, SLC6A1, TSHR, DUS4L, FBXO24, PSMF1, FAM246A, SYN3, PTPRC, RLN1, TRMT13, MOB3B, CALCR, KLRC4, GALNS, AIPL1, HAO1, CLDN14, ADAMTS8, SCNN1D, DYRK2, BCAM,
ZNF235, RYR3, FAABTP, LDHC, PPP1R14D, VPS41, MPP2, HEYL, NRGN, PRLR, GRM3, CNKSR1, MYT1L, CHRM5, SLC30A4, SCN9A, PTPN4, AP4E1, CPLX3, TAF11, ARMCX2, ANKS1B, EMX1, CYP2C19, PRELID3A,
AP3B2, EFCAB6, PHYHIP, IFNW1, ZNF34, APOM, LINC02210-CRHR1, ENTPD5, TMEM101, SPIN2B, RCVRN, ZNF696, INHA, G6PC2, THSD4, MYO16, ANO3, GDF9, FNDC8, CAMKV, NHLRC1, PEDS1, TEX2, SAFB2, NPC1L1,
KIR2DL4, PARP6, GP9, KCNA1, ADH1A, SPAM1, MYOZ2, FCN2, KISS1, CXCL11, POU3F3, GLI2, IRF9, SFRP4, B3GALT5, E2F2, PCDHA2, CRB1, PACSIN3, HBQ1, ALPK1, PLSCR1, ARMCX5-GPRASP2, NTNG2, PDE5A,
VSX1, OR3A1, PDGFD, RBMXL2, XCL1, PEX11A, NPY4R2, MOG, PRDM9, EPPIN, BMP5, KCNMB3, KRABD4, NMBR, TESK1, ABHD6, NUDT6, PSMA2, TYROBP, ZFP69B, DMAP1, FAM90A1, TAS2R4, TREH, TMEM156,
IRGC, NXF3, USP27X, ARHGAP15, GNG4, TRIM11, ELF5, CTSO, SEMA3E, PRND, ZNF804A, CACNG2, BMP8A, ST18, ACTL7A, ADCY10, PROZ, EVI2B, CDC50B, LUM, HAUS6, OAS2, OVGP1, SMIM40, PDE12,
GNL3L, KMT2D, TAF1B, IFI6, ZNF512B, CYB5R5, NINL, PLA2G12A, DAAM1, TNFSF14, INSL5, MTMR7, FLT1, MATK, PCDHGA9, GDPD3, OPRK1, DNAAF3, TYW1, S100A5, COL1A2, CHST5, CLIC5, HS3ST3B1, FICD,
CERT1, GPR32, AGA, ETV6, CHST7, RAP2A, UVRAG, F2RL2, KLF1, KCNMB4, KLRD1, LECT2, CLCN6, SNX27, COQ8B, PILRA, CACNA1H, DMRT1, NECAB2, KANSL1L, SLC9A8, OR2J2, H1-4, CRYZ, CCNH,
XPNPEP3, CDK3, PRKCI, NHERF4, BANP, FILIP1L, TNFRSF17, CST4, TBC1D31, TEAD1, SLC34A1, ZCCHC14, AP4S1, DCAF13, DGKI, CPA4, RNF170, HIRA, GADD45A, GPR135, GAD2, PTGER2, PPP1R12B, BLK, SPANXB1,
NUP62CL, CD58, ENPP1, GABRB1, LHX2, CHD6, LGALS13, ATP2B3, DDX60, HOXA2, ACTL7B, NOPCHAP1, MAG, ADAMTS6, RPAP2, SPATA1, NUAK1, ZBED8, STYK1, PTGDR, IL4R, PMS2, SLC6A12, EXOC6B, NACA2,
HPCAL4, KCNB2, CA7, MC3R, NAALADL1, IKZF2, ATP6V0A1, KCNJ8, SPACA1, FAM117A, PRAMEF10, PLA2G7, H1-5, CCP110, HILPDA, FSCN3, LOC124900193, EIF5A2, ZNF613, CRCP, UCHL3, PARD6B, MORF4L1, GTPBP2, DOP1B,
NALF1, B3GAT1, RIN2, GPATCH2L, ADAM18, E4F1, KLHL29, CACNA1C, PLAAT1, LHFPL2, GPR183, ESF1, METTL18, CCDC198, PNMA8A, MPPED1, BACE1, ODF1, TSPAN12, TRPV2, LXN, UFSP2, RGS5, ASTN1, NAXE,
TOPBP1, KRTAP2-3, SLC24A3, SPAG16, JADE3, DLX6, OR1E1, DMTF1, TNP1, PCDH11X, PITPNM3, OR1A2, MOGAT3, DNAI4, CDC42BPA, RBPJL, DPYS, GTPBP10, SLC1A6, KCNJ16, MAGEA8, ERI2, OR7A17, NCDN, ENOSF1,
ACSBG2, ARHGAP8, MEAF6, NR5A1, KRT37, CT55, MAGEC3, SCN2A, DLGAP2, AGRP, ZNF816, LRIT1, MC1R, TAS2R9, GUCY2D, SLC8A2, CCR1, CACNG1, CHRNE, RGSL1, KL, FAM76A, ACSL6, TAF5, PHAF1,
GIMAP6, ACVRL1, KRT23, ST8SIA3, HINFP, DPYSL3, HS2ST1, APOE, CYCS, PTK2B, IFIH1, ISL1, DNAH2, CYLC1, GNRH2, RIPPLY3, CHRNG, MAPK12, TAS2R13, GSTT4, PTGDR2, MMP1, PRKACG, STAT5B, TEX11,
LSM5, PPP1R10, H2BC15, ZNF155, RFPL1, MOBP, AP1G1, GPR18, VPS13A, SCN8A, ZNF701, PIGQ, UBE2J1, BSN, SUV39H2, CILK1, PPM1D, RSPH6A, TESK2, TFR2, HSFX2, REXO5, ASXL3, OR2J3, PDE9A,
CNGA1, CAPN9, ZBP1, TLR5, CPE, RIGI, ADAMTS12, SLC5A4, EDIL3, ANKRD26, PPP1R9A, ZNF667, CATSPER2, NT5E, AGAP1, CYBB, REV1, COL5A2, OVOL3, AGL, CHRNA10, DPM1, JPH3, CNTN5, SPON2,
LILRB4, METTL2A, IFNG, TAS2R3, ZNF287, PRLH, ATP6V1C1, KCNQ2, GABRG3, ACTL6A, TLR4, PTBP2, TAL1, NIPSNAP3B, C3AR1, LGMN, SLC18A3, PLA2G4A, MYO1F, COL5A1, GNAI1, MOSPD1, SYN1, PITX3, RAB36

Decreased expression (452):
AKT1, SDHB, ATP5F1B, ANXA2, HSPB1, ETFB, HSD17B10, CDK4, LRP10, BLCAP, OXA1L, MRPS2, ATP6V0B, PUF60, POLR2I, UQCR10, PLCB3, FABP5, KRT14, STUB1, ECH1, PFN1, DNM1L, PGAM4, ARFIP2,
TKT, MT2A, TUBA4A, MRPL12, MRPS16, HARS1, GNAI2, NPLOC4, PSMD2, ILK, ADGRE5, CLTC, NFKBIA, NME2, PAFAH1B3, COX6B1, CAPNS1, GFUS, DDIT4, CTNNAL1, FPGS, DCTD, LOC112694756, MVP, PLOD3,
TUFM, ABCF3, SLC25A46, FAM50A, COX8A, SEC61A1, TSPAN3, UBE3C, PARP1, VAT1, HSPD1, CDC25B, NAP1L4, CSK, CBR1, PSMB5, UQCRC1, RPL8, CRTAP, PABPC1, ARL6IP4, SLC25A3, DDB2, ATP5F1A, TNIP1,
PCBD1, INTS3, CHMP7, UBE2A, C1QBP, SH3D19, PPP2R1A, NDUFS2, NDUFS3, ATP5MC3, COX6A1, MZT2B, CCT3, PSMD8, SMARCD2, SYNE2, EIF4H, MICALL1, CDCA4, TFDP1, TUBB4B, PRMT5, PROCR, POLR2L, PSMB1,
PSMB8, NDUFA1, MRPS7, JPT1, PSME2, GYS1, NIPSNAP1, RABAC1, POLD4, IMP4, USF2, CNPY2, SRSF9, CIRBP, NDUFA9, NUP85, TMEM147, FASTKD5, KIF2C, GPS1, AFG3L2, ZNF672, GMDS, TWF2, TBCB,
SIRT7, PLK1, RPLP0, CIAPIN1, UQCRFS1, STX10, F8A2, KIF20A, DNAJB1, ATP5PO, PHB2, PITPNM1, SPAG7, SORBS3, WSB2, ACTG1, SYPL1, GADD45GIP1, UBE2S, PEBP1, ERCC2, SLC25A5, AMDHD2, AXIN1, DYNC1H1,
NDUFV1, PNKP, DPP3, DUS1L, ADIPOR2, VDAC2, NME1, CD151, RALB, TRPC4AP, CEBPA, ATP5F1D, NUDC, STMN1, ZDHHC24, AHNAK2, TRIM28, ATF5, SERPINB6, PSMB6, RPL30, RAB5IF, RNF220, POTEF, PYCR1,
BATF, PRMT1, RPS9, HNRNPAB, IFITM3, EIF4EBP3, PSMB4, PSME1, CS, PPP1CA, NSMF, ERP29, MZT2A, CD81, HGS, UBC, RNF167, TBC1D10B, UNC119, ATP5PD, P4HB, CUEDC2, MPST, ANKLE2, ARF5,
CCT7, OAZ1, LAMB3, CLTB, ORMDL2, WASF2, LETMD1, GATD3, ANAPC5, IGBP1, EDF1, CARHSP1, ESYT1, NHP2, EFNA3, CLPP, BMS1, MDH1, MECR, SCAP, GSTP1, MRPL23, UFC1, COX5B, UCKL1,
TBC1D16, TGFBR2, NDUFA10, CDPF1, TMEM134, RETSAT, SAE1, MTX1, PSMB7, GRWD1, DCTN4, TUBA1C, RPS4X, TLCD3A, RPS15A, COL17A1, TM9SF2, NDUFS7, NNT, RPS10, HACD2, RBM42, GRN, RPL39, TBP,
TGFBI, S100A4, RHOA, HRAS, MCM3, RBM10, SUPT16H, IFITM2, RPL3, LDHD, RPL9, REEP5, TSPAN1, PTOV1, AURKB, FAH, B2M, CTDSP1, MAPK3, MYL6B, POLR2F, RPS2, EXOSC4, CARS2, HEBP2,
RPS18, FAU, AP2M1, MSRB1, NDUFV2, LAMC2, ATP5PF, SREBF1, BIRC5, CCT4, COX5A, RPS23, RUVBL2, PRKAG1, ACTR1A, MALT1, SNRPF, HLA-B, NDUFA13, RUSC1, FIBP, RPS19, RPL7A, SLC25A11, UQCRQ,
AP1B1, EEF1A1, STAP2, TECR, RPL41, FLOT2, DLGAP3, TUBB6, S100A9, ARL10, CCNI, RPL36, PARP4, WDR83OS, FOXD1, MGLL, SHMT2, RPL23A, ERCC1, AATF, ARFGAP2, NDUFS8, LASP1, RPL13A, ASF1B,
TNK1, TSPO, TMBIM6, GMPR2, SAMM50, ATP6AP1, CHPT1, SYNGR2, PRDX1, ACSL1, IP6K2, MKNK2, SLC61A1, GOLGA3, RPL18, PWP2, PRKCD, DENR, ECHS1, RPS3A, SF3B5, DDX54, PMF1-BGLAP, RNF113A, TM9SF3,
CYTH2, KLC1, PGM1, TPT1, SSR2, FASTKD1, PMPCA, AACS, RPL18A, EEIG1, EIF4B, GNAS, SEMA4D, DCTN3, MRPL34, PSMD3, MAP3K6, TNFRSF10B, NEDD8, GPX4, PCDHB11, EPB41L4B, TMED1, PER1, RPL6,
JTB, CDK2AP1, LDHA, LAGE3, CDC123, ITGA5, CLIP2, NAPG, SNX17, CNN2, RFXANK, ATP5MC1, MAPKAPK2, RPS17, RPS29, NR2F6, DYNLRB1, DGAT1, LPIN1, RPL27A, IRAK1, R3HCC1, NDUFA3, HNRNPM, SCARB1,
MEX3D, VCP, SDHC, HAUS4, PGLS, PRCC, ODAM, RPL32, SAA2, BLMH, MAP3K4, MPV17L-BMERB1, FN3KRP, DTD1, RLIM, SEC13, MCL1, GAPDH, ITGA6, PSAT1, RPS6KB2, ALDH18A1, CDK2, MPZL1, BCKDK,
RPS13, COMMD3, CERS2, NONO, GIPC1, EIF4G1, TACC3, TIMM13, NDUFA8, RBM14-RBM4, CHCHD2, ATP6V0C, ARHGEF5, ARPC5L, AUP1, EIF4A3, EIF2B5, FLNA, APEH, IST1, RPS12, NDUFB11, ASL, FTL, PHF2,
TUBA1B, PCBP4
